VSTM4
Homo sapiens, Enrichr library LINCS L1000 CRISPR KO Consensus Sigs

Set type: genes differentially expressed after knockdown, knockout, mutation or overexpression of the named gene
Resource: https://maayanlab.cloud/sigcom-lincs/#/Download

Up-regulated or higher (244):
CRCT1, ID1, BCL11B, S100A7, ALDH3A1, CTSE, SPRR1A, SATB2, HSBP1, TGIF1, MOB4, IFRD2, HOOK2, SLPI, ALPL, PGGHG, CD79A, PI3, GALNT10, ITM2C, DCK, PCLAF, CTNNA1, ADI1, SSBP1,
TXN, SERPINB3, CTSB, SAT1, NME1, FKBP11, RNF141, NOP10, RGS4, SIGIRR, CHP1, LGALS4, FAM162A, ID2, SELL, PTX3, CHST2, COLEC12, NUSAP1, HDDC2, SPRR2B, SLC35F2, TNFSF13, REG1A, KRT6A,
SPINK5, FSTL1, USP7, TFPI, PERP, AK1, S100A8, DHCR24, DSG3, RPL26L1, TSPAN13, SLC9D1, SERPINB4, HOPX, CXCL12, ADH5, ALDH3A2, S100A14, AQP3, IQGAP2, MT1H, CLIC3, CAVIN2, COX5B, RBM34,
SSR4, GSTA4, KRT8, CTSZ, GOLT1B, KCNF1, SRP14, TDO2, ALDH2, EPS8L2, SIRT3, ALG5, JMJD6, HSD17B6, KRT16, GATM, IFI30, SERPINE2, TNS3, OSTF1, SPRR3, KRT6B, MAGEA6, CYP2C18, NDUFA3,
NPC2, SMAGP, SERPINA1, MALL, PRELID3B, MAP7, CHI3L1, GGH, TARP, TNNT1, NAMPT, SELENOP, GJA1, RPS27L, ERG28, S100A9, DSP, HPGD, BLNK, FOLR1, SELENOT, NDUFAF1, CLIC5, PLS3, LYN,
MXRA7, RUVBL1, ASL, P2RX5, JPT1, EZR, PITX1, CRYZ, GCH1, PCID2, DYNLT3, SERPINB5, MAGEA3, POLR2L, CRNN, GSTA1, SLIRP, PHACTR2, CD69, ATP5PD, ZDHHC6, CCT8, MT1E, MZB1, ID3,
ACAA2, PLAC8, JCHAIN, RHCG, CASP7, LY6D, POLE2, HERPUD1, MAL, CNN3, F2RL1, PTTG1, S100A10, NDUFC1, CCN1, SERPINB1, ABLIM1, LCN2, PTP4A1, CXCL14, CEACAM6, ELL2, SEMA3B, IFITM2, SH3BGRL3,
TPD52L1, CRIP1, LYZ, BBOX1, KIF1C, S100A12, RALB, C1QA, ETS2, PDLIM1, SCEL, PODXL, GNAS, HPRT1, TBP, AKR1B10, S100P, DYNLT1, ECM1, DNASE1L3, APOA1, IFITM3, KRT5, RGS1, CFI,
SLC2A3, CYTIP, POU2AF1, S100A2, F12, SEL1L3, F3, HYAL1, SLCO4A1, CLDND1, HSPE1, IMPA2, PCOLCE, CD3D, CNBP, NNMT, ACSL5, SLC1A1, CHPT1, YWHAE, TMEM14A, TM4SF1, ATP1B3, ALDOB, ADH1C,
TIMM8B, POLR2I, PPP1R3C, FGFR3, CKS2, HAMP, SPRR1B, SAMSN1, CD59, CTSV, PDGFRA, PRDX4, GAMT, TSPAN4, GLOD4, STOM, TNNC1, CAPZA2, SPCS1

Down-regulated or lower (249):
ACKR1, ACSL1, ACTG2, ADAM22, ADAM9, ADAMTS1, ADGRA3, ADGRG1, ADO, ALDH1A2, AMIGO2, ANO1, APEX1, APOD, AQP1, ARFGEF1, ARHGEF40, ARID1A, ARL4A, ARMCX1, ASCL1, ASRGL1, BBX, BHLHE41, BRD4,
BTG2, CADM1, CARD10, CAV1, CAV2, CAVIN3, CCDC86, CD1B, CD1E, CD44, CDCP1, CHD9, CHGB, CHRDL1, CHST1, CLGN, COG7, COL11A1, COL14A1, COL15A1, COL1A2, COL21A1, COL4A5, COL4A6, COL9A2,
CORO2A, CRYBG3, CSTF2T, CTSD, CUX1, CX3CR1, CXCL5, CYP1A1, CYP1B1, DCLK1, DEGS1, DIXDC1, DMD, DNAAF5, DPT, EDNRA, EGR2, ELF4, ELOVL5, EPS8, FABP4, FAM13A, FASN, FGF18, FGFR1,
FHOD3, FOSB, FRY, FYCO1, GALC, GALNT14, GALNT6, GALNT7, GAPDH, GEM, GLA, GNA11, GNG4, GPRC5B, GRB7, GREB1, GSDME, GULP1, HIC2, HNRNPA1, HOMER3, HOXD1, IFI44L, IGF2BP3, IL1B,
INA, INSM1, IRS1, IRS2, JAG1, KCNK3, KCNMA1, KCTD12, KCTD14, KIAA0930, KLHL21, L1CAM, LGR5, LHFPL6, LITAF, LPAR6, LPP, LRRC49, MATN2, MCAM, MEIS2, MFAP5, MGP, MID1, MMP10,
MMP2, MNS1, MSMB, MUC16, MX1, MYH11, NAV2, NBEA, NBPF10, NCALD, NDNF, NEFH, NES, NEUROD1, NFE2L3, NFIB, NFIC, NID1, NKX3-1, NLGN4X, NOTCH2NLA, NOVA1, NUAK1, NVL, OGN,
OLFM1, PAEP, PAFAH1B1, PAK1, PARM1, PDGFRL, PEG10, PFN2, PHB2, PIK3CD, PIP, PKD2, PLAT, PLCB1, PLN, PNMA8A, POU2F1, PPARG, PPP3CA, PRKACB, PROM1, PRUNE2, PTGER4, PTHLH, PTK2,
PTN, PUF60, QKI, RAB11FIP1, RADX, RBPJ, RBPMS, RERE, RET, RGS5, RHOQ, RNF144A, RPS6KC1, RSAD2, RTN1, RUNX3, SCGB1A1, SCGB1D2, SCGB2A1, SCGB2A2, SELE, SEMA3C, SEMA4C, SERINC5, SERPINF1,
SETBP1, SFRP4, SH2B3, SHB, SIRPA, SLC25A6, SLC39A6, SLC6A8, SNAP25, SNX7, SOBP, SORL1, SOX13, SOX9, SPAG16, SPARCL1, SPEN, SPOCK1, SPON2, SPRED2, SRPX, SYT1, TATDN2, TBC1D12, TBC1D8,
TENT5A, TFAP2C, TFPI2, THSD7A, TKTL1, TLR7, TM9SF3, TMCC1, TMEM131, TMEM35A, TMX4, TNFAIP3, TNFSF10, TOX3, TP63, TRIB3, TRIO, TTLL7, TUBA1A, UCHL1, UVRAG, ZCCHC2, ZFYVE26, ZNF423
